Gene list: Nafamostat (mesylate)_COLO 205
Species: Homo sapiens
Database: Harmonizome dataset Tahoe Therapeutics Tahoe 100M Perturbation Atlas
Description: Nafamostat (mesylate) perturbation in COLO 205 cell line (Tahoe Therapeutics)
Set type: drug perturbation
Association: gene-drug perturbation associations by differential expression of gene following drug perturbation
Measurement: gene expression by RNA-seq

Increased expression (100):
- HSP90B1 (heat shock protein 90 beta family member 1)
- LMO7 (LIM domain 7)
- MBNL2 (muscleblind like splicing regulator 2)
- DSCAM (DS cell adhesion molecule)
- SPTBN1 (spectrin beta, non-erythrocytic 1)
- EIF1 (eukaryotic translation initiation factor 1)
- RBM39 (RNA binding motif protein 39)
- RPS6 (ribosomal protein S6)
- P4HB (prolyl 4-hydroxylase subunit beta)
- CALR (calreticulin)
- BCLAF1 (BCL2 associated transcription factor 1)
- TOP2A (DNA topoisomerase II alpha)
- SRRM2 (serine/arginine repetitive matrix 2)
- TNFRSF10B (TNF receptor superfamily member 10b)
- RPL12 (ribosomal protein L12)
- PRRC2C (proline rich coiled-coil 2C)
- NUCB2 (nucleobindin 2)
- AKAP9 (A-kinase anchoring protein 9)
- EHF (ETS homologous factor)
- PABPC1 (poly(A) binding protein cytoplasmic 1)
- EGR1 (early growth response 1)
- ERRFI1 (ERBB receptor feedback inhibitor 1)
- IRF1 (interferon regulatory factor 1)
- GOLGA4 (golgin A4)
- DNAJC3 (DnaJ heat shock protein family (Hsp40) member C3)
- MYO1E (myosin IE)
- RPLP1 (ribosomal protein lateral stalk subunit P1)
- NDRG1 (N-myc downstream regulated 1)
- OGA (O-GlcNAcase)
- CENPF (centromere protein F)
- RNF43 (ring finger protein 43)
- SREBF2 (sterol regulatory element binding transcription factor 2)
- HSPA5 (heat shock protein family A (Hsp70) member 5)
- BHLHE40 (basic helix-loop-helix family member e40)
- SEC61A1 (SEC61 translocon subunit alpha 1)
- EZR (ezrin)
- LRCH1 (leucine rich repeats and calponin homology domain containing 1)
- GPRC5A (G protein-coupled receptor class C group 5 member A)
- HDLBP (high density lipoprotein binding protein)
- LUC7L3 (LUC7 like 3 pre-mRNA splicing factor)
- GFPT1 (glutamine--fructose-6-phosphate transaminase 1)
- PTBP3 (polypyrimidine tract binding protein 3)
- CPEB4 (cytoplasmic polyadenylation element binding protein 4)
- ARL6IP1 (ARL6 interacting reticulophagy regulator 1)
- MKI67 (marker of proliferation Ki-67)
- CCNL1 (cyclin L1)
- MINDY2 (MINDY lysine 48 deubiquitinase 2)
- ELF3 (E74 like ETS transcription factor 3)
- SEC24D (SEC24 homolog D, COPII component)
- HYOU1 (hypoxia up-regulated 1)
- CALU (calumenin)
- LMAN1 (lectin, mannose binding 1)
- ASPM (assembly factor for spindle microtubules)
- PDIA4 (protein disulfide isomerase family A member 4)
- RPS8 (ribosomal protein S8)
- SRP54 (signal recognition particle 54)
- NRIP1 (nuclear receptor interacting protein 1)
- MACC1 (MET transcriptional regulator MACC1)
- DSPP (dentin sialophosphoprotein)
- ACBD3 (acyl-CoA binding domain containing 3)
- KMT2C (lysine methyltransferase 2C)
- ANXA1 (annexin A1)
- ENO1 (enolase 1)
- RPL4 (ribosomal protein L4)
- PPP1R15A (protein phosphatase 1 regulatory subunit 15A)
- RPL26 (ribosomal protein L26)
- MORF4L2 (mortality factor 4 like 2)
- RUNX1 (RUNX family transcription factor 1)
- PJA2 (praja ring finger ubiquitin ligase 2)
- LNX1 (ligand of numb-protein X 1)
- NAMPT (nicotinamide phosphoribosyltransferase)
- P4HA1 (prolyl 4-hydroxylase subunit alpha 1)
- SSR1 (signal sequence receptor subunit 1)
- ERN1 (endoplasmic reticulum to nucleus signaling 1)
- RPS27 (ribosomal protein S27)
- SEC23B (SEC23 homolog B, COPII component)
- ZNF395 (zinc finger protein 395)
- RASSF6 (Ras association domain family member 6)
- RHOBTB3 (Rho related BTB domain containing 3)
- ZFP36L1 (ZFP36 like 1 zinc finger CCCH-type)
- FHIP1A (FHF complex subunit HOOK interacting protein 1A)
- GBE1 (1,4-alpha-glucan branching enzyme 1)
- PGM3 (phosphoglucomutase 3)
- UBAP1 (ubiquitin associated protein 1)
- DHRS3 (dehydrogenase/reductase 3)
- SEC31A (SEC31 homolog A, COPII component)
- NEDD9 (neural precursor cell expressed, developmentally down-regulated 9)
- CKAP2 (cytoskeleton associated protein 2)
- RPN2 (ribophorin II)
- AGR2 (anterior gradient 2, protein disulphide isomerase family member)
- XRRA1 (X-ray radiation resistance associated 1)
- TMF1 (TATA element modulatory factor 1)
- USP3 (ubiquitin specific peptidase 3)
- RPS19 (ribosomal protein S19)
- PER2 (period circadian regulator 2)
- HMGB2 (high mobility group box 2)
- ENOX1 (ecto-NOX disulfide-thiol exchanger 1)
- PIK3C2A (phosphatidylinositol-4-phosphate 3-kinase catalytic subunit type 2 alpha)
- TFG (trafficking from ER to golgi regulator)
- FOSB (FosB proto-oncogene, AP-1 transcription factor subunit)

Decreased expression (100):
- EPSTI1 (epithelial stromal interaction 1)
- RNF213 (ring finger protein 213)
- LYZ (lysozyme)
- STS (steroid sulfatase)
- GMDS (GDP-mannose 4,6-dehydratase)
- PARP14 (poly(ADP-ribose) polymerase family member 14)
- TPT1 (tumor protein, translationally-controlled 1)
- STAT1 (signal transducer and activator of transcription 1)
- MX1 (MX dynamin like GTPase 1)
- RIGI (RNA sensor RIG-I)
- ARHGAP26 (Rho GTPase activating protein 26)
- XAF1 (XIAP associated factor 1)
- EXT1 (exostosin glycosyltransferase 1)
- ZMYND8 (zinc finger MYND-type containing 8)
- IFIT3 (interferon induced protein with tetratricopeptide repeats 3)
- MX2 (MX dynamin like GTPase 2)
- NPSR1 (neuropeptide S receptor 1)
- PRKCA (protein kinase C alpha)
- TSHZ2 (teashirt zinc finger homeobox 2)
- GCLC (glutamate-cysteine ligase catalytic subunit)
- IFIT2 (interferon induced protein with tetratricopeptide repeats 2)
- SP100 (SP100 nuclear body protein)
- PLA2G2A (phospholipase A2 group IIA)
- DDX60 (DExD/H-box helicase 60)
- ITGA6 (integrin subunit alpha 6)
- TRIO (trio Rho guanine nucleotide exchange factor)
- LPP (LIM domain containing preferred translocation partner in lipoma)
- MAML2 (mastermind like transcriptional coactivator 2)
- RABGAP1L (RAB GTPase activating protein 1 like)
- FNDC3B (fibronectin type III domain containing 3B)
- DDX60L (DExD/H-box 60 like)
- SSH2 (slingshot protein phosphatase 2)
- MSI2 (musashi RNA binding protein 2)
- RSAD2 (radical S-adenosyl methionine domain containing 2)
- SPATA13 (spermatogenesis associated 13)
- EIF2AK2 (eukaryotic translation initiation factor 2 alpha kinase 2)
- SYNE2 (spectrin repeat containing nuclear envelope protein 2)
- C6orf132 (chromosome 6 open reading frame 132)
- CHST11 (carbohydrate sulfotransferase 11)
- SAMD12 (sterile alpha motif domain containing 12)
- HCN1 (hyperpolarization activated cyclic nucleotide gated potassium channel 1)
- ABCA1 (ATP binding cassette subfamily A member 1)
- RAD51B (RAD51 paralog B)
- TSC22D1 (TSC22 domain family member 1)
- NT5C3A (5'-nucleotidase, cytosolic IIIA)
- ERBIN (erbb2 interacting protein)
- ATP11A (ATPase phospholipid transporting 11A)
- LAMA4 (laminin subunit alpha 4)
- IFIH1 (interferon induced with helicase C domain 1)
- OAS2 (2'-5'-oligoadenylate synthetase 2)
- ACTG1 (actin gamma 1)
- PERP (p53 apoptosis effector related to PMP22)
- TNFSF10 (TNF superfamily member 10)
- IGFBP3 (insulin like growth factor binding protein 3)
- NCOA7 (nuclear receptor coactivator 7)
- TMC5 (transmembrane channel like 5)
- ANKRD10 (ankyrin repeat domain 10)
- IGF1R (insulin like growth factor 1 receptor)
- CTNNA1 (catenin alpha 1)
- EPB41L1 (erythrocyte membrane protein band 4.1 like 1)
- ABCC3 (ATP binding cassette subfamily C member 3)
- SAMD9 (sterile alpha motif domain containing 9)
- HSP90AA1 (heat shock protein 90 alpha family class A member 1)
- SPATS2L (spermatogenesis associated serine rich 2 like)
- APOL1 (apolipoprotein L1)
- PTGR1 (prostaglandin reductase 1)
- MUC20 (mucin 20, cell surface associated)
- TFRC (transferrin receptor)
- PGK1 (phosphoglycerate kinase 1)
- LCN2 (lipocalin 2)
- HNRNPU (heterogeneous nuclear ribonucleoprotein U)
- TM4SF1 (transmembrane 4 L six family member 1)
- NFAT5 (nuclear factor of activated T cells 5)
- FMN1 (formin 1)
- ANXA4 (annexin A4)
- ETV6 (ETS variant transcription factor 6)
- AKAP13 (A-kinase anchoring protein 13)
- PMP22 (peripheral myelin protein 22)
- MAP7 (microtubule associated protein 7)
- POF1B (POF1B actin binding protein)
- MAP3K5 (mitogen-activated protein kinase kinase kinase 5)
- BTBD9 (BTB domain containing 9)
- SLC12A2 (solute carrier family 12 member 2)
- ARHGEF38 (Rho guanine nucleotide exchange factor 38)
- TAOK3 (TAO kinase 3)
- SORBS1 (sorbin and SH3 domain containing 1)
- DGKH (diacylglycerol kinase eta)
- NR6A1 (nuclear receptor subfamily 6 group A member 1)
- ATP10B (ATPase phospholipid transporting 10B (putative))
- ANXA2 (annexin A2)
- NF1 (neurofibromin 1)
- SAMD9L (sterile alpha motif domain containing 9 like)
- ABLIM1 (actin binding LIM protein 1)
- ZNFX1 (zinc finger NFX1-type containing 1)
- RPL7L1 (ribosomal protein L7 like 1)
- ZNF609 (zinc finger protein 609)
- PITPNC1 (phosphatidylinositol transfer protein cytoplasmic 1)
- PNPT1 (polyribonucleotide nucleotidyltransferase 1)
- TM4SF19 (transmembrane 4 L six family member 19)
- PRKCE (protein kinase C epsilon)
